# Kynuramine

Organism: Homo sapiens
Source: Enrichr library LINCS L1000 Chem Pert Consensus Sigs
Set type: genes differentially expressed after treatment with a drug or compound
Resource: https://maayanlab.cloud/sigcom-lincs/#/Download

Up-regulated or higher (243):
ABCA8, ABCC5, ACAT2, ACKR1, ACOT7, ACSL1, ACTA2, ADAMTS1, ADAT1, ADD3, ADGRF5, ADGRL2, ADH1B, ADO, AGO2, AGRN, ALDH1A3, AREG, ARHGAP19, ARHGAP29, ARHGAP32, ARHGEF6, AZU1, B3GNT2, BANK1,
BEX1, BEX3, BPI, C7, CAB39, CALML3, CASP2, CAV1, CCNB1, CCNE2, CDC42, CDC42EP3, CDC42SE1, CDC7, CEACAM8, CENPT, CHAC1, CHEK1, CHRNA3, CLC, CLK4, CNN1, CNOT9, COL14A1, CPVL,
CST6, CTSG, CXCL12, CXCL14, CXCL8, CYB5R2, CYP4B1, CYTL1, DCN, DCPS, DEFA4, DEFB1, DES, DKK1, DLC1, DLST, DNAJB6, DUSP2, EGR2, EGR3, EHD1, ELANE, ELK3, ELN, ENDOD1,
F8, FBLN1, FBXO28, FCHO1, FEZ2, FLRT3, FMO2, FNBP1, G0S2, G6PD, GATA2, GGA1, GGH, GNAI1, GNAS, GOLGA8H, GPX3, GSPT2, GSTM3, GULP1, GYPC, HACD1, HBB, HDAC9, HMGN1,
HOMER1, HOXA5, HOXC10, HOXC6, HS3ST2, IGF2BP3, IGFBP4, IL13RA2, IL6, INTS3, IRX5, ITGB2, ITM2A, KANK2, KCTD12, KDR, KLF4, KRCC1, KRT10, KRT15, KRT19, KRT5, LAMC1, LAMP5, LDB2,
LEPR, LHFPL6, LIMS2, LMOD1, LPIN1, MCOLN1, MFAP4, MOXD1, MPO, MS4A3, MSANTD2, MSL2, MTCL1, MYH11, MYLK, NAV3, NFATC3, NOTCH2, NOTCH2NLA, NPRL2, NPY1R, NR0B1, NRP1, NTAN1, PAXIP1,
PCCB, PCOLCE2, PDGFD, PDLIM2, PDZK1, PFKP, PHTF2, PLAC8, PLAT, PLIN1, PLN, PLS3, POLR2L, PRG2, PRKD3, PRPF4, PRR7, PRSS3, PTGER4, PTGIS, PTX3, PVALB, PXDN, QSOX1, RAB11FIP2,
RCAN1, RECK, RER1, RGS4, RGS5, RNASE2, RNASE3, RPL39L, RRP8, S100A8, SCD5, SDC4, SEMA3C, SEMA4C, SERPINE2, SESN1, SGK1, SHCBP1, SLC27A3, SLC35E2B, SLC35G2, SLC43A3, SLIT3, SMTN, SOD3,
SPRY1, SPRY2, SPRY4, SRPX, STK39, STUB1, SVEP1, SVIL, SYNM, TACSTD2, TASOR, TCN1, TENT5A, TEX30, TFAP2C, TFPI2, THAP11, THBS1, TIAM1, TNS1, TNXB, TP63, TPSAB1, TPSB2, TRA2A,
TRAPPC4, TSPYL5, TUBB6, TWIST1, TYRP1, UBE3C, UCHL1, VCL, VTCN1, WASF1, WT1, WWP2, YKT6, ZCCHC24, ZFPM2, ZNF217, ZNF329, ZNF512B

Down-regulated or lower (243):
CNDP2, EZR, COPA, DHRS3, IQGAP2, HACD3, COL11A1, RNF167, TF, GUCY1A1, NTS, OSBPL10, ALDH1A1, TMSB15A, NANS, NSFL1C, AHSG, EIF5A, FN1, APOB, KDM3A, UQCRH, MT1F, GIPC2, R3HDM4,
RHOB, PPFIA1, CAST, ABITRAM, GLRX, PIR, GK, CPM, ABLIM1, SOD2, FRMD4B, ZBED1, PDE8B, TMEM158, LTBR, TOX3, CYP39A1, ITPR2, MCTP1, GAB2, LXN, IDO1, ARG2, CA2, SPON1,
PTMS, TNFSF10, ARPP21, MMD, WIPI1, SNX10, BRD4, MYO5C, APOC3, AUH, FBXO21, SRC, CALML4, NARS2, CCND2, NELL2, CAP2, RSAD2, IL32, TNFAIP2, CLDN3, SLC44A4, CSRP2, SPOCK1, PFKM,
SPEN, APOL1, SERPINB1, TFF1, AAMDC, KRAS, IGSF6, FNDC3B, KRT23, APOC1, CXCL11, ATP6V1G1, CCK, AZGP1, ROBO1, ALDH2, CEACAM1, CP, CGA, PLOD2, WASHC4, SERPINA5, CFB, ST6GALNAC2, DTNA,
IFIT3, ZNF91, KRT8, CRK, ANG, CD38, APOBEC3G, DIO1, MYO10, HEPH, ITGB4, DDIT3, RCBTB2, SRSF4, ACTN1, SH3GL2, ADCY2, SAT1, ANPEP, TPD52L1, NFIL3, NRCAM, INSM1, SERPINA1, PIP5K1B,
CXADR, PLA2G7, PI3, RAP2A, TPD52, CXCL9, XAF1, SCD, TMC5, PBXIP1, ST6GAL1, CLNS1A, CEACAM5, PPP2R5E, MMP11, ASRGL1, SLC7A11, A1CF, ATP2A3, AGT, PLCB1, SINHCAF, PGGHG, SLC7A7, AMBP,
PITPNA, NEBL, SERPINA3, GPM6A, MMP12, GPX2, DPP4, S100P, TGFBI, SULT1A1, VNN1, E2F2, NGRN, HNMT, ARL8B, MFNG, FKBP11, PPOX, HMGCS1, KRT18, KCNN4, SOWAHC, CD2AP, PTPRN2, APOA1,
MMP3, ZNF395, GBP1, CPS1, MED13, OAS3, GZMA, COL7A1, RFK, DACH1, CA12, MSX1, ISG20, SNX5, AKAP9, HERPUD1, UCP2, MYBPC1, RETREG1, SLC16A1, PPP1R15A, COBL, CENPF, CD40, IFI44L,
NEFH, GDF15, ORM1, PAK1, CD52, APOA2, CLTC, NUPR1, LPAR6, QKI, DRAM1, ARPP19, ALOX5, GOLGA4, CD86, MMP1, MSMB, HSPA6, SOX9, FZD5, SHTN1, ITIH2, DGAT1, LCK, RBM47,
RPS6KA5, EIF2AK3, TNNT1, COL5A2, FGG, TCIM, IL17RB, TWF1, BBX, MT1E, EFNA1, AIM2, TYMP, VEGFA, MOCOS, LGR5, LGALS2, HMG20B
